# BRD-K64606589_-666_A375_6.0_h_10.0_um

Organism: Homo sapiens
Source: Harmonizome dataset LINCS L1000 CMAP Signatures of Differentially Expressed Genes for Small Molecules
Set type: small molecule perturbation
Association: gene-small molecule associations by differential expression of gene following small molecule perturbation
Measurement: gene expression by L1000 assay

Increased expression (114):
- ASS1 (argininosuccinate synthase 1)
- HMGCS1 (3-hydroxy-3-methylglutaryl-CoA synthase 1)
- MT1G (metallothionein 1G)
- RGS2 (regulator of G protein signaling 2)
- CD24 (CD24 molecule)
- MT1X (metallothionein 1X)
- RHOB (ras homolog family member B)
- FGFR3 (fibroblast growth factor receptor 3)
- PTPN1 (protein tyrosine phosphatase non-receptor type 1)
- ARHGAP32 (Rho GTPase activating protein 32)
- TPST2 (tyrosylprotein sulfotransferase 2)
- MPC1 (mitochondrial pyruvate carrier 1)
- LAPTM5 (lysosomal protein transmembrane 5)
- HPGD (15-hydroxyprostaglandin dehydrogenase)
- GM2A (ganglioside GM2 activator)
- CDKN1A (cyclin dependent kinase inhibitor 1A)
- EIF5A (eukaryotic translation initiation factor 5A)
- DDX24 (DEAD-box helicase 24)
- WIPF2 (WAS/WASL interacting protein family member 2)
- SEMA3A (semaphorin 3A)
- ITM2A (integral membrane protein 2A)
- YPEL5 (yippee like 5)
- WDR47 (WD repeat domain 47)
- ABLIM1 (actin binding LIM protein 1)
- ARHGAP29 (Rho GTPase activating protein 29)
- GSN (gelsolin)
- GLRX (glutaredoxin)
- BIK (BCL2 interacting killer)
- S100P (S100 calcium binding protein P)
- CYB5R1 (cytochrome b5 reductase 1)
- TOB1 (transducer of ERBB2, 1)
- RUBCNL (rubicon like autophagy enhancer)
- CITED2 (Cbp/p300 interacting transactivator with ED-rich tail 2)
- EFHD1 (EF-hand domain family member D1)
- CHI3L1 (chitinase 3 like 1)
- SNN (stannin)
- CYLD (CYLD lysine 63 deubiquitinase)
- MAPKAPK2 (MAPK activated protein kinase 2)
- PLA2G15 (phospholipase A2 group XV)
- PTGDS (prostaglandin D2 synthase)
- PLS1 (plastin 1)
- PAPSS2 (3'-phosphoadenosine 5'-phosphosulfate synthase 2)
- PLAAT3 (phospholipase A and acyltransferase 3)
- WFS1 (wolframin ER transmembrane glycoprotein)
- GCH1 (GTP cyclohydrolase 1)
- EAF2 (ELL associated factor 2)
- ALDH2 (aldehyde dehydrogenase 2 family member)
- LPIN1 (lipin 1)
- MTUS1 (microtubule associated scaffold protein 1)
- TYROBP (transmembrane immune signaling adaptor TYROBP)
- ADRB2 (adrenoceptor beta 2)
- DYRK3 (dual specificity tyrosine phosphorylation regulated kinase 3)
- SCPEP1 (serine carboxypeptidase 1)
- EPHX1 (epoxide hydrolase 1)
- MT1E (metallothionein 1E)
- FDFT1 (farnesyl-diphosphate farnesyltransferase 1)
- CORO1A (coronin 1A)
- SIK1 (salt inducible kinase 1)
- CALM1 (calmodulin 1)
- RBP1 (retinol binding protein 1)
- IFNGR1 (interferon gamma receptor 1)
- DHCR7 (7-dehydrocholesterol reductase)
- TUBB2A (tubulin beta 2A class IIa)
- VAT1 (vesicle amine transport 1)
- PRKAR2B (protein kinase cAMP-dependent type II regulatory subunit beta)
- TNS1 (tensin 1)
- TSPAN13 (tetraspanin 13)
- DSTN (destrin, actin depolymerizing factor)
- SSBP2 (single stranded DNA binding protein 2)
- ALAS1 (5'-aminolevulinate synthase 1)
- MSMO1 (methylsterol monooxygenase 1)
- CLIC4 (CLIC family member 4)
- S100A9 (S100 calcium binding protein A9)
- PBXIP1 (PBX homeobox interacting protein 1)
- DLK1 (delta like non-canonical Notch ligand 1)
- NOSIP (nitric oxide synthase interacting protein)
- NFIL3 (nuclear factor, interleukin 3 regulated)
- DSP (desmoplakin)
- HSD11B1 (hydroxysteroid 11-beta dehydrogenase 1)
- LIPA (lipase A, lysosomal acid type)
- PADI2 (peptidyl arginine deiminase 2)
- TUFT1 (tuftelin 1)
- CTSV (cathepsin V)
- S100A8 (S100 calcium binding protein A8)
- IER5 (immediate early response 5)
- SERPINB9 (serpin family B member 9)
- BBOX1 (gamma-butyrobetaine hydroxylase 1)
- CX3CR1 (C-X3-C motif chemokine receptor 1)
- TUBA4A (tubulin alpha 4a)
- SRGN (serglycin)
- PLA2G2A (phospholipase A2 group IIA)
- SPINK2 (serine peptidase inhibitor Kazal type 2)
- PALLD (palladin, cytoskeletal associated protein)
- EZR (ezrin)
- AGT (angiotensinogen)
- MMP1 (matrix metallopeptidase 1)
- SFN (stratifin)
- IDI1 (isopentenyl-diphosphate delta isomerase 1)
- HSPA1A (heat shock protein family A (Hsp70) member 1A)
- BZW2 (basic leucine zipper and W2 domains 2)
- PTGER4 (prostaglandin E receptor 4)
- WIPI1 (WD repeat domain, phosphoinositide interacting 1)
- DNAJB1 (DnaJ heat shock protein family (Hsp40) member B1)
- OLFM4 (olfactomedin 4)
- MARCHF2 (membrane associated ring-CH-type finger 2)
- MGST3 (microsomal glutathione S-transferase 3)
- F2RL1 (F2R like trypsin receptor 1)
- IFI6 (interferon alpha inducible protein 6)
- 1060P11.3
- MT1F (metallothionein 1F)
- ZFP36 (ZFP36 zinc finger CCCH-type)
- EPAS1 (endothelial PAS domain protein 1)
- PRSS3 (serine protease 3)
- CCND3 (cyclin D3)

Decreased expression (48):
- ANK3 (ankyrin 3)
- AP1S2 (adaptor related protein complex 1 subunit sigma 2)
- ATF1 (activating transcription factor 1)
- ATP13A3 (ATPase 13A3)
- BEX1 (brain expressed X-linked 1)
- CCNB2 (cyclin B2)
- CCND1 (cyclin D1)
- COMT (catechol-O-methyltransferase)
- CYTIP (cytohesin 1 interacting protein)
- DDX3Y (DEAD-box helicase 3 Y-linked)
- DRAM1 (DNA damage regulated autophagy modulator 1)
- DUSP4 (dual specificity phosphatase 4)
- ECPAS (Ecm29 proteasome adaptor and scaffold)
- EMG1 (EMG1 N1-specific pseudouridine methyltransferase)
- FOSL1 (FOS like 1, AP-1 transcription factor subunit)
- GSAP (gamma-secretase activating protein)
- GSTO1 (glutathione S-transferase omega 1)
- GTPBP8 (GTP binding protein 8)
- HDGFL3 (HDGF like 3)
- HMGA2 (high mobility group AT-hook 2)
- HNMT (histamine N-methyltransferase)
- IGF1R (insulin like growth factor 1 receptor)
- JADE2 (jade family PHD finger 2)
- KDM5D (lysine demethylase 5D)
- KEAP1 (kelch like ECH associated protein 1)
- LOX (lysyl oxidase)
- LRRC41 (leucine rich repeat containing 41)
- MAFF (MAF bZIP transcription factor F)
- MCTP1 (multiple C2 and transmembrane domain containing 1)
- MECOM (MDS1 and EVI1 complex locus)
- MET (MET proto-oncogene, receptor tyrosine kinase)
- MLLT11 (MLLT11 transcription factor 7 cofactor)
- NBN (nibrin)
- NETO2 (neuropilin and tolloid like 2)
- NOL3 (nucleolar protein 3)
- NRN1 (neuritin 1)
- NSMAF (neutral sphingomyelinase activation associated factor)
- OBSL1 (obscurin like cytoskeletal adaptor 1)
- PARVB (parvin beta)
- PHLDA1 (pleckstrin homology like domain family A member 1)
- RAD23B (RAD23 nucleotide excision repair protein B)
- SCRN1 (secernin 1)
- SENP6 (SUMO specific peptidase 6)
- SUV39H1 (SUV39H1 histone lysine methyltransferase)
- TGFBI (transforming growth factor beta induced)
- TLCD3A (TLC domain containing 3A)
- USP22 (ubiquitin specific peptidase 22)
- VCAN (versican)
